Gene list: Mouse liver 6 months vs 26 months GSE20426 aging:379
Species: Mus musculus
Database: Enrichr library Aging Perturbations from GEO
Study: GSE20426
Set type: genes differentially expressed between older and younger samples
Resource: http://www.ncbi.nlm.nih.gov/geo/

Up-regulated or higher (150):
- Slco1a1 (solute carrier organic anion transporter family, member 1a1)
- Rab30 (RAB30, member RAS oncogene family)
- Vnn1 (vanin 1)
- Inhbe (inhibin beta-E)
- Sult2a8 (sulfotransferase family 2A, dehydroepiandrosterone (DHEA)-preferring, member 8)
- Soat2 (sterol O-acyltransferase 2)
- AI464131
- Slc22a7 (solute carrier family 22 (organic anion transporter), member 7)
- D630039A03Rik (RIKEN cDNA D630039A03 gene)
- Or2ag2b (olfactory receptor family 2 subfamily AG member 2B)
- Mn1 (Mn1 proto-oncogene, transcriptional regulator)
- 2210016H18Rik (RIKEN cDNA 2210016H18 gene)
- B3galt1 (UDP-Gal:betaGlcNAc beta 1,3-galactosyltransferase, polypeptide 1)
- Thrsp (thyroid hormone responsive)
- Hapln4 (hyaluronan and proteoglycan link protein 4)
- Ces1d (carboxylesterase 1D)
- Zfp119b (zinc finger protein 119b)
- Cyp51 (cytochrome P450, family 51)
- Gm15417 (predicted gene 15417)
- Cxcl14 (C-X-C motif chemokine ligand 14)
- Hsd3b4 (hydroxy-delta-5-steroid dehydrogenase, 3 beta- and steroid delta-isomerase 4)
- Ifi27 (interferon, alpha-inducible protein 27)
- Nat8 (N-acetyltransferase 8 (GCN5-related))
- Rdh11 (retinol dehydrogenase 11)
- 1810055G02Rik (RIKEN cDNA 1810055G02 gene)
- Colec11 (collectin sub-family member 11)
- Leap2 (liver-expressed antimicrobial peptide 2)
- Lamb3 (laminin, beta 3)
- Dbp (D site albumin promoter binding protein)
- Zc3h12d (zinc finger CCCH type containing 12D)
- Gamt (guanidinoacetate methyltransferase)
- Cirbp (cold inducible RNA binding protein)
- Fndc3b (fibronectin type III domain containing 3B)
- Slc16a2 (solute carrier family 16 (monocarboxylic acid transporters), member 2)
- Nr1d1 (nuclear receptor subfamily 1, group D, member 1)
- Mvd (mevalonate (diphospho) decarboxylase)
- BC094435 (cDNA sequence BC094435)
- Pon1 (paraoxonase 1)
- Ms4a4d (membrane-spanning 4-domains, subfamily A, member 4D)
- Sult1e1 (sulfotransferase family 1E, member 1)
- Ccdc85b (coiled-coil domain containing 85B)
- Dntt (deoxynucleotidyltransferase, terminal)
- Gnat1 (G protein subunit alpha transducin 1)
- Mvk (mevalonate kinase)
- Lss (lanosterol synthase)
- Apcs (amyloid P component, serum)
- Dnajc12 (DnaJ heat shock protein family (Hsp40) member C12)
- Ecm1 (extracellular matrix protein 1)
- Mir22hg (Mir22 host gene (non-protein coding))
- Raet1a (retinoic acid early transcript 1, alpha)
- Nsdhl (NAD(P) dependent steroid dehydrogenase-like)
- Susd1 (sushi domain containing 1)
- BC021614
- Gpx3 (glutathione peroxidase 3)
- Prg4 (proteoglycan 4 (megakaryocyte stimulating factor, articular superficial zone protein))
- S1pr5 (sphingosine-1-phosphate receptor 5)
- AI506816 (expressed sequence AI506816)
- Slc41a2 (solute carrier family 41, member 2)
- Glo1 (glyoxalase 1)
- Cebpa (CCAAT/enhancer binding protein alpha)
- Pex39 (peroxisomal biogenesis factor 39)
- 2010320M18Rik (RIKEN cDNA 2010320M18 gene)
- 1110065P20Rik (RIKEN cDNA 1110065P20 gene)
- BC048546
- Ces1f (carboxylesterase 1F)
- Hsf2bp (heat shock transcription factor 2 binding protein)
- Glt28d2 (glycosyltransferase 28 domain containing 2)
- Pnldc1 (poly(A)-specific ribonuclease (PARN)-like domain containing 1)
- Nlrp12 (NLR family, pyrin domain containing 12)
- Cyb561 (cytochrome b-561)
- Prtn3 (proteinase 3)
- Cyp2c54 (cytochrome P450, family 2, subfamily c, polypeptide 54)
- Itih1 (inter-alpha trypsin inhibitor, heavy chain 1)
- GM3601
- Igkv6-23 (immunoglobulin kappa variable 6-23)
- Ppp1r14a (protein phosphatase 1, regulatory inhibitor subunit 14A)
- Arrdc3 (arrestin domain containing 3)
- Ca3 (carbonic anhydrase 3)
- Susd4 (sushi domain containing 4)
- Slc3a1 (solute carrier family 3, member 1)
- 4633401B06Rik (RIKEN cDNA 4633401B06 gene)
- Ces1e (carboxylesterase 1E)
- Dmrta1 (doublesex and mab-3 related transcription factor like family A1)
- Pigl (phosphatidylinositol glycan anchor biosynthesis, class L)
- Angptl8 (angiopoietin-like 8)
- Appl2 (adaptor protein, phosphotyrosine interaction, PH domain and leucine zipper containing 2)
- Dpy19l3 (dpy-19 like C-mannosyltransferase 3)
- Tm7sf2 (transmembrane 7 superfamily member 2)
- Abcg8 (ATP binding cassette subfamily G member 8)
- Slc39a7 (solute carrier family 39 (zinc transporter), member 7)
- Prorsd1 (prolyl-tRNA synthetase domain containing 1)
- Fgf21 (fibroblast growth factor 21)
- AI132709 (expressed sequence AI132709)
- BC089597
- Avpr1a (arginine vasopressin receptor 1A)
- 4930423K06Rik (RIKEN cDNA 4930423K06 gene)
- Cidea (cell death-inducing DNA fragmentation factor, alpha subunit-like effector A)
- Gpc1 (glypican 1)
- Adamdec1 (ADAM-like, decysin 1)
- Cela1 (chymotrypsin-like elastase family, member 1)
- Pcdh1 (protocadherin 1)
- 2410022M11Rik (RIKEN cDNA 2410022M11 gene)
- Agt (angiotensinogen)
- Efemp1 (epidermal growth factor-containing fibulin-like extracellular matrix protein 1)
- Tex12 (testis expressed 12)
- Hsd3b5 (hydroxy-delta-5-steroid dehydrogenase, 3 beta- and steroid delta-isomerase 5)
- Agxt (alanine-glyoxylate aminotransferase)
- Jchain (immunoglobulin joining chain)
- Gna14 (guanine nucleotide binding protein, alpha 14)
- Dhcr7 (7-dehydrocholesterol reductase)
- Gm4354 (predicted gene 4354)
- 2310043M15Rik (RIKEN cDNA 2310043M15 gene)
- Csprs (component of Sp100-rs)
- Gml2 (glycosylphosphatidylinositol anchored molecule like 2)
- Sco2 (SCO2 cytochrome c oxidase assembly protein)
- Hgfac (hepatocyte growth factor activator)
- Igkv12-46 (immunoglobulin kappa variable 12-46)
- Kng1 (kininogen 1)
- Noct (nocturnin)
- Idi1 (isopentenyl-diphosphate delta isomerase)
- Igkv8-30 (immunoglobulin kappa chain variable 8-30)
- Hsd17b7 (hydroxysteroid (17-beta) dehydrogenase 7)
- Serpina6 (serine (or cysteine) peptidase inhibitor, clade A, member 6)
- Ppara (peroxisome proliferator activated receptor alpha)
- Ugt3a1 (UDP glycosyltransferases 3 family, polypeptide A1)
- Fitm1 (fat storage-inducing transmembrane protein 1)
- LOC100505088
- Hmgcs1 (3-hydroxy-3-methylglutaryl-Coenzyme A synthase 1)
- Fetub (fetuin beta)
- 5730414N17Rik (RIKEN cDNA 5730414N17 gene)
- Paqr9 (progestin and adipoQ receptor family member IX)
- 2810416G20Rik (RIKEN cDNA 2810416G20 gene)
- Slc66a1 (solute carrier family 66 member 1)
- Gale (galactose-4-epimerase, UDP)
- Inmt (indolethylamine N-methyltransferase)
- Fabp5 (fatty acid binding protein 5, epidermal)
- Fdps (farnesyl diphosphate synthetase)
- Gm14326 (predicted gene 14326)
- Wfdc2 (WAP four-disulfide core domain 2)
- Tns2 (tensin 2)
- Adh6-ps1 (alcohol dehydrogenase 6 (class V), pseudogene 1)
- Gm5617 (predicted gene 5617)
- Serpina12 (serine (or cysteine) peptidase inhibitor, clade A (alpha-1 antiproteinase, antitrypsin), member 12)
- Igh-VJ558 (immunoglobulin heavy chain (J558 family))
- Slc30a10 (solute carrier family 30, member 10)
- Tcp11l2 (t-complex 11 (mouse) like 2)
- Colec10 (collectin sub-family member 10)
- Eola1 (endothelium and lymphocyte associated ASCH domain 1)
- Sqle (squalene epoxidase)
- Cyp2b9 (cytochrome P450, family 2, subfamily b, polypeptide 9)

Down-regulated or lower (449):
9630013D21Rik, Actg1, Nmrk1, Casp7, Hpf1, Csrp2, F630007L15Rik, Cenpl, Cyp4a10, Slc7a2, Mpzl2, Chordc1, Nop58, Abcb4, Cenpw, Dnajb1, Mki67, Dut, Ncapg, Pah, Dusp1, Cenph, Msh6, Cdt1, Pcna,
Thbd, Cd68, Mcm7, Crim1, Ifi205, Gas2l3, 6720407P12Rik, Tacc3, Lgals3, Eri2, Ear12, Cyp39a1, Haus6, LOC100504949, Ttk, Fos, Serpine1, Espl1, Hacd1, Aass, Ubd, Stmn1, Plscr1, Egln3, Trim59,
Ccl7, D17H6S56E-5, Fbxo5, Kif22, Decr1, 2810408I11Rik, Cdkn2c, Slc35e2, Hspa1a, Camk2n2, Trip13, Dck, Hells, Ckap2l, Gvin1, Gls2, Col1a1, Rfwd3, Ift122, Cenpt, Mcm5, LOC100504348, Nt5dc2, Mcm6, Tfdp1,
Dglucy, S100a9, Cdca8, Alpl, Gsta1, D030056L22Rik, Prc1, Chtf18, Ccnb2, Slc40a1, Melk, Hunk, Dnajc9, Aurkb, Afp, Cyp2f2, Tnfrsf11b, Cxcl2, Hibch, Aaas, Keg1, Hikeshi, Hspa4l, Gins4, Cdkn1a,
F13a1, Trim37, Chil3, Cd24a, Srgn, Dscc1, Marco, Spdl1, Cdh1, Birc5, H2bc21, Arhgef39, Cxadr, Ccn1, Siva1, Ect2, Psmc3ip, Tceal8, Arl6ip1, Fen1, Rfc3, Ndc1, Acot9, Myl9, Asl,
Chek2, Cd55, Ptgr1, Ugt2b35, Kif20a, Ywhah, Aldh3a2, Fmo1, Gstm2, Cyb5r1, Syce2, Gm14288, Prom1, Slc2a2, Dsn1, Pip4p2, Sprr1a, Mrpl18, Dnmt1, Aadat, Ccl2, Depdc1b, Lgals1, 4930579G24Rik, Arpp19,
Coil, Gbp6, Brca1, Cxcl10, Cdc20, Lrr1, Anln, Hmmr, Epop, Rpa1, Cdk1, Ccne2, Ckap2, Gm17748, Csrp1, Gbp10, Psip1, Slc39a4, Sgo2a, Vim, Trim47, Eeig1, Haus8, P4ha1, Ska3,
Usp2, Pgam1, Tk1, Kpna2, Skp2, Rad21, 1700015C15Rik, Cyp3a41b, Ncaph, Saa3, Cd14, Spc24, Nup35, Cox6b2, Rad51ap1, A1cf, Cdca5, Cbr1, Rrm2, Ccng2, Cip2a, Cacybp, Haus5, Gstcd, Kif2c,
Rbbp8, GM19651, Hnrnph3, Zfp367, Dhdh, Plscr2, Rhob, Cks2, Ankle1, Akr1c14, Nrep, Mdc1, Hmgb1, Nln, Adss1, Nuf2, Pclaf, Pdk4, Aurka, Gins2, Slc25a15, Gm8203, GM20253, Acot2, Ier3,
Itpka, Esco2, Glrx3, Rfc5, Pold1, Mcm8, Sowahc, Ccl9, Slc2a1, S100a6, Ugt2b38, Bub1, Mcm4, Spag5, Cdc6, Rhpn2, Cenpp, Cd5l, Gstm3, Ezh2, Cenpi, Abcb1a, Gsta4, Lonrf1, Cenpc1,
Mrps6, Id3, Mknk2, 2610021A01Rik, Uhrf1, Pole, Id1, Ltb, Tagln, Chdh, Tmt1a3, Rpa2, Etnppl, Hnmt, Fst, Tars3, Zwilch, Slc22a3, LOC100504837, Ppl, Crym, Serpinh1, Lyz2, Haspin, Orc6,
Plek2, Hjv, Ablim3, Hspa1b, Ajuba, Cdkn2d, Rorc, Fmo5, Cenpn, Ca14, Gmnn, Basp1, Foxm1, Akr1c19, Cyp4a14, Csf2rb, Hat1, Spc25, Etnk2, Ces2c, Selenoh, Mcm3, Hsp90aa1, Atf3, Ncapd3,
Mmachc, Neurl1b, Gusb, Slfn4, Higd1a, Slc10a2, Slc26a1, Ppp1r3b, Cd276, Il33, Mthfd1l, Cyp2a5, Gstt2, Otud1, Ccn2, Fam72a, Wfdc3, Cenpq, Hmgb2, Lacc1, Eri1, Tmt1a2, Dhtkd1, Ctps1, Ppip5k2,
Serpinb6b, Cyp2c39, Pbk, Tpm4, Hsph1, Kpnb1, Golm1, Gadd45g, Ccna2, Hspb1, Gpx7, 1700066M21Rik, Ppid, Mmp15, Col3a1, Akr1d1, Gstt3, Tcea3, Oip5, Higd1c, Tceal9, Thbs1, Haus4, Cenps, Prim1,
Postn, Nampt, Poc1a, Tnfaip3, Procr, Cyp2b10, Acot1, Shcbp1, Degs1l, Tmem98, Ccnd1, Ugt2b37, Dpp4, Gbe1, Pbx3, Cep55, Mreg, H2ac23, Chek1, Elovl2, Depdc1a, Ndc80, Racgap1, Parp16, AW112010,
Acot10, Gins1, Ubtd2, Abcb11, H2ax, Wee1, Mybl1, Rad51c, S100a8, Aox1, H2az1, Ube2t, Sap30, Grhl1, Plk4, Klf6, Slfn9, Prodh, E2f8, Srd5a1, Cth, Rad51, Plk1, Srsf7, Tsku,
Ncapg2, Mmp12, Actr6, B4galt5, Caap1, Hmgn5, Lonrf3, Mad2l1, Top2a, Rrm1, Slc17a2, Bmp8b, Mis18a, Smc4, Cd163, Cry1, Lig1, Pkdcc, Rnd1, Rfc4, Fstl1, L3hypdh, Zcchc10, Ethe1, Nat8f5,
Kntc1, Anxa3, Ccnb1, Clhc1, Ly6d, Mcm2, Rcan1, Mtap, Kif11, Il1rn, Snhg3, Acyp1, Fam111a, Sp3, Tlr2, Gsta2, Arhgap11a, Oxct1, Hmox1, Ddias, Il17rb, Gucy2c, Anxa5, Ube2c
